Organism: Homo sapiens
Source: Enrichr library HDSigDB Human 2021
Set type: gene signatures collected for Huntington's disease research
Resource: https://www.hdinhd.org/

Genes (10):
SST, CHRFAM7A, RAPGEF4, SIX3, TYMS, KIAA1217, CHRNA7, DCBLD2, CDH13, PRR18

Gene set: Markers Of Reticular Nucleus Of Thalamus In Ventral Thalamus PMID22996553
Study: PMID:22996553
